Silenced gene: ATP11C
Species: Homo sapiens
Database: CM4AI KOLF21J CRISPRi Gene Perturbation Atlas, Harmonizome

Up-regulated genes (306):
ABCA2, ABTB1, ACP4, ACSBG2, ACSL5, ADGRG1, ADTRP, AGAP6, AGER, AKAIN1, ALKAL1, ALOX15, ANKFN1, ANKRD2, ANXA1, APBB1IP, AQP8, AREL1, ARGFX, ARHGAP30, ARHGEF18, ASIC4, ATAD5, ATIC, ATOH8,
ATP6V0D2, ATR, B3GALT2, BEAN1, BHLHE41, BIN2, BMP2K, BTC, C10orf105, C11orf16, C11orf87, C17orf100, C1QTNF1, C5orf58, C7orf57, C9orf57, CAPN14, CARD14, CBX4, CCDC124, CCDC152, CCL5, CCNA1, CD101, CD300LG,
CDIPT, CELF3, CENPVL3, CFAP73, CFP, CIITA, CLCF1, CLDN22, CLDN5, CLEC7A, CLNK, CNTN4, CNTNAP4, COL17A1, CXCL14, CYSTM1, DDX53, DENND2B, DGKQ, DKK2, DLX4, DNAJB7, DNAJC17, DOCK2, DOK3,
DPEP1, ELAPOR2, ELF4, ELOB, EMILIN1, EPCIP, ERO1A, F11, FABP7, FAM167A, FAM222A, FAM24B, FFAR4, FNDC11, FRMPD1, FZD9, GARIN2, GARNL3, GATA4, GBX2, GCSAM, GGN, GGTA1, GHITM, GNGT2,
GPRASP3, GREM2, GRHL3, GRIN3B, GSTM2, GSTT2, GTF2IRD2, GYPE, HBG2, HCLS1, HCST, HMGA1, HSD11B1, HSDL2, HTRA4, INCA1, INSL6, INTS6L, IQSEC2, IQSEC3, IRGM, ITGB1, ITPR2, KCNF1, KCNH4,
KCNIP2, KIF15, KL, KLRB1, KMT5C, KYNU, LAIR1, LAMA4, LCAT, LMNTD2, LOC124906892, LRRC32, LRRC43, LRRC46, LRRC56, LRRCC1, LRRIQ4, LTF, LY6G5C, MARVELD3, MED25, MFSD6L, MGARP, MID2, MINDY4B,
MIXL1, MPST, MRFAP1L2, MRPL53, MTCL1, MYH2, NAT16, NBEAL2, NBPF8, NDUFAF5, NGEF, NIPAL4, NIPSNAP3B, NLRC5, NOX1, NPFF, NPM3, NUDT10, OASL, OR14A16, OR52N2, PADI4, PAX3, PAX9, PCDHAC1,
PCDHB12, PCDHGB2, PCP4L1, PDCL2, PDE10A, PERM1, PFKFB1, PGM5, PHYHIPL, PKDREJ, PLCXD3, PLXNB1, PNLIPRP2, POPDC3, PPARD, PPARGC1A, PPP1R14C, PRM1, PROK2, PROX1, PRR22, PTF1A, PTH2, PTPRB, PTPRQ,
RAC2, RAG1, RASGRP3, RBBP5, RBM24, RBM46, RCN3, RGPD5, RGS8, RHEBL1, RNASE1, RNASE6, RNF39, RNF44, RPL32, RPL3L, RPS6KA1, RSPH14, RUNDC3A, RUNDC3B, RXFP1, RYR3, S100A14, S1PR5, SACK1G,
SCGB1A1, SCNN1D, SEMA7A, SEPTIN12, SERPIND1, SHCBP1L, SHE, SIAH1, SIM1, SIRT4, SLC15A5, SLC16A11, SLC16A12, SLC16A8, SLC27A5, SLC39A12, SLC51B, SLC5A9, SLC6A12, SLITRK1, SLITRK3, SMARCD1, SMIM22, SMIM36, SMPD3,
SMS, SMTNL2, SOX7, SPINK14, SPTBN5, SSR4, STING1, SUSD2, SYTL5, TAX1BP3, TBC1D3L, TBC1D9, TBX20, TECTA, TENM2, TFEB, THAP3, THRSP, TICAM1, TIGIT, TLR5, TMEM132D, TMEM150B, TMEM81, TMPRSS11F,
TPPP3, TPTE2, TSPOAP1, TSPYL6, TSSK6, TTBK1, TTLL13, UCP3, UFSP1, UNC13C, UNC5C, UNC5CL, VSIG10L2, VSTM2A, WNT4, YPEL4, ZAN, ZC3HC1, ZFP57, ZGLP1, ZMYND12, ZNF333, ZNF436, ZNF517, ZNF556,
ZNF565, ZNF580, ZNF619, ZNF750, ZNF804A, ZSCAN20
